Organism: Homo sapiens
Source: Enrichr library LINCS L1000 Chem Pert
Set type: genes differentially expressed after treatment with a drug or compound
Resource: https://clue.io/

Up-regulated or higher (44):
- ARHGAP26 (Rho GTPase activating protein 26)
- KRT5 (keratin 5)
- ZNRF4 (zinc and ring finger 4)
- ANXA2P1 (annexin A2 pseudogene 1)
- AP2S1 (adaptor related protein complex 2 subunit sigma 1)
- IPO7 (importin 7)
- PTMA (prothymosin alpha)
- ADAM28 (ADAM metallopeptidase domain 28)
- ARSD (arylsulfatase D)
- P2RY2 (purinergic receptor P2Y2)
- NRSN2 (neurensin 2)
- FAM168A (family with sequence similarity 168 member A)
- ANXA2P2 (annexin A2 pseudogene 2)
- KRIT1 (KRIT1 ankyrin repeat containing)
- CD44 (CD44 molecule (IN blood group))
- ATXN2L (ataxin 2 like)
- APAF1 (apoptotic peptidase activating factor 1)
- IL1R1 (interleukin 1 receptor type 1)
- REX1BD (required for excision 1-B domain containing)
- LIMK2 (LIM domain kinase 2)
- ASMTL (acetylserotonin O-methyltransferase like)
- ULK2 (unc-51 like autophagy activating kinase 2)
- TBXA2R (thromboxane A2 receptor)
- ITGB5 (integrin subunit beta 5)
- DSC3 (desmocollin 3)
- FBLN2 (fibulin 2)
- GM2A (ganglioside GM2 activator)
- WWC2 (WW and C2 domain containing 2)
- ELL (elongation factor for RNA polymerase II)
- ASAP3 (ArfGAP with SH3 domain, ankyrin repeat and PH domain 3)
- ZKSCAN4 (zinc finger with KRAB and SCAN domains 4)
- ETHE1 (ETHE1 persulfide dioxygenase)
- KIR3DL1 (killer cell immunoglobulin like receptor, three Ig domains and long cytoplasmic tail 1)
- TFCP2 (transcription factor CP2)
- ARHGAP22 (Rho GTPase activating protein 22)
- TWF2 (twinfilin actin binding protein 2)
- ANAPC5 (anaphase promoting complex subunit 5)
- CCDC30 (coiled-coil domain containing 30)
- GMFB (glia maturation factor beta)
- AICDA (activation induced cytidine deaminase)
- OGFRL1 (opioid growth factor receptor like 1)
- P2RY14 (purinergic receptor P2Y14)
- RAB3GAP2 (RAB3 GTPase activating non-catalytic protein subunit 2)
- CD80 (CD80 molecule)

Down-regulated or lower (84):
ABL1, AIM2, ALDH9A1, ALDOA, ANXA11, APEH, APOC1, ARID5A, ARPC2, ASB4, ASCL1, ATP2B1, ATP2B3, ATP6V0E2, B3GNT3, B4GALT4, BAD, BMS1, BNC2, BTBD3, BTNL2, CAAP1, CAPRIN1, CASKIN2, CCDC144A,
CCDC81, CD81, CDK1, CENPC, CEP83, CETN3, CIAO3, CLEC1B, CLK4, CLN3, CNOT4, COQ8A, CRB1, CTNND1, CYP2C9, DHRS2, DNAJB4, DPYD, DSG2, DVL1, EIF2B3, EML3, EMX1, EP300, EPS8L2,
EVL, FADS3, FKBP14, GFAP, GNPDA1, HFE, HTATSF1, IL4R, JADE2, JPT2, KANSL1L, KIR3DX1, MAB21L1, MAPK9, METRN, MNAT1, NAXD, NRIP3, OXA1L, PLOD3, PLS1, PLXNA1, POP4, PPP1R13B, PRDX6,
PSMD2, RHOA, SCP2, STAT5B, SYNGR3, TERF2IP, TICAM1, USP14, ZNF512B

Gene set: CPC012 PHH 24H-BRD-K87909389-10.0
